# SBI-0640756_SW48

Organism: Homo sapiens
Source: Harmonizome dataset Tahoe Therapeutics Tahoe 100M Perturbation Atlas
Set type: drug perturbation
Association: gene-drug perturbation associations by differential expression of gene following drug perturbation
Measurement: gene expression by RNA-seq

SBI-0640756 perturbation in SW48 cell line (Tahoe Therapeutics)

Increased expression (100):
PTMA, RPS12, RPS3, HSP90AA1, RPS6, RPL35A, AREG, TMSB10, EIF1, RPS8, IER3, RPL37A, HSP90AB1, RPL26, EGR1, RPS17, RPS19, BIRC3, HSP90B1, RPL9, SQSTM1, FTL, RPL12, ENO1, BRD2,
RPLP1, RPL31, ZFP36L1, RPL36, HILPDA, MT2A, RPL4, RPL5, RACK1, AKAP9, RPL17-C18orf32, RPS13, RPL13A, RPL23, RPLP2, RPS27, HSPA5, PRRC2C, RPS14, KTN1, SEMA3B, RPL11, TPT1, RPS29, HLA-B,
RPL37, SRRM2, NDRG1, SLC25A5, RPL30, RPS2, GOLGA4, ENO2, HLA-A, RPL34, IGFBP3, RPL18, CALM1, NACA, RPL19, ATP2B1, RPL7, CREB5, RPS27A, GARS1, UQCRB, SET, TPI1, B2M, LOC112694756,
TPM4, PPP1R15A, RPS5, RPS16, SF3B2, IRF2BP2, ATF4, RPL10A, TAX1BP1, PGK1, COX4I1, ACTG1, RPS20, RPS15A, P4HA1, PKM, PLAUR, RPS25, YWHAB, RPL15, RPS18, DSPP, DDIT4, PSAT1, NFE2L1

Decreased expression (100):
CD55 IMMP2L RAD51B CD36 HMGA2 FHIT GPRC5A MGAT5 CCSER1 FRAS1 GPHN ATXN1 VCL HDAC2 NAALADL2 AGAP1 VTI1A EXOC4 SMYD3 CTDSPL MTAP PRELID2 PARD3 MBNL1 CUX1
PPFIBP1 ANK3 HNRNPA2B1 ZNRF3 ARID1B LRBA SMAD3 RCOR1 TEAD1 SLC2A1 ANKRD17 SYNE2 AOPEP RUNX2 FERMT1 ANXA2 EHBP1 DIAPH2 MED13L SERINC5 MTUS1 LPP TNS3 ECT2 ACTN4
SLC12A2 OXR1 EZR PDE4B SKAP1 FLOT1 ARHGAP42 CMSS1 GMDS EGFR PRKDC LMO7 DOCK5 DENND1A YAP1 ESYT2 PATJ LAMB3 AHNAK EEF1A1 TANC1 FAF1 TRIO TENM3 SERPINB1
MAML3 TBC1D5 NF1 ZBTB7C PHF14 PARD3B MARK3 RBM25 PPP3CA PCNX1 SBF2 MTHFD1L PHLDA1 OSBPL3 RAPGEF5 LRP8 NEK7 TBL1XR1 TCF12 DYNC1H1 SNX9 PTPRK FRMD5 SAMD4A SPIDR
